Organism: Homo sapiens
Source: Enrichr library RummaGEO DrugPerturbations 2025
Set type: genes differentially expressed after treatment with a drug or compound
Resource: https://rummageo.com/

Up-regulated or higher (1688):
ZNF530, MVB12B, INTS2, TMEM47, TSNARE1, RTL8B, VIRMA, TBKBP1, KAT7, TMTC2, PLD6, ONECUT3, TNPO1, BPTF, CDK11B, LSM14B, DCAF13, SLC22A17, NBPF19, MACIR, CLIP2, CCDC6, PAIP2B, ZNF695, B4GAT1,
ZBTB10, PPP1R15B, PPP1R9A, CD37, CKAP5, PLEKHA7, NEBL, NALF1, CENPB, CYB5R5, KCNMA1, TGFB2, PPP6R3, SAMHD1, UPF3B, CBR1, ASAP1, CPZ, MYCBP2, EIF5, ZNF217, UBR5, MIMS1, PAPSS2, PLAAT3,
MUC2, USP46, BRINP2, TEX2, TMEM158, SUPV3L1, TMEM263, RNF11, TMEM109, SYN3, PPM1A, RUNX1, DYRK1A, PRAME, ZNF273, MRPL21, YOD1, NXPE3, JAKMIP3, SOAT1, TYMS, H2AC6, POLD3, PCDHA4, GRID2,
MOK, MYLIP, L2HGDH, GOLM2, UBE2G2, STBD1, ZNF473, NCOA1, ZBTB44, SCAMP5, NHERF2, BACE1, FBN1, CCDC85A, UCP2, DCAF12L2, ZNF699, HTRA3, GOSR2, SLC35F3, ELF3, MTCL1, LRRC14, AFMID, PGBD1,
HLCS, UBE2J2, SMAD3, DISP1, FAM43A, ZNF517, B3GAT3, CFH, SEMA7A, CCNL2, COMMD3-BMI1, HYLS1, GBX2, PACSIN1, MAP3K12, UNKL, BDNF, ABTB2, DGKE, CPSF1, ZFHX2, PCOLCE, INSR, AK4, PTK2,
ARL17B, FERMT2, LRRC37A2, POLA1, HCCS, RBMS3, MECP2, TRAK2, CCNI, ST8SIA5, METTL23, VPS39, DNAJC22, RNF207, MTFR1L, CALCOCO2, DHRS3, MNAT1, LRRK1, SGCB, CDC42BPA, ZNF776, DIP2C, IL13RA1, DERL1,
MYEOV, DAB2, H1-0, SENP2, HPS3, PTDSS1, WNT3, LMAN2L, IL7R, TMEM252, RASSF3, GFPT2, RNF157, SNAPC1, DLX2, RNF5, PDE6D, VPS41, PYGO2, NNMT, EML1, TBC1D10C, FBXL17, DKK1, LOXL4,
VCF1, POLR1B, MRPL55, KCNAB2, GLRX, EXPH5, EYA4, FGFR4, CLU, NRGN, NEGR1, ASAH2B, ARHGAP28, PKN1, CEP250, SHH, NPRL2, OTULINL, FMNL3, RAB3A, NVL, COBL, PPP6R1, C1orf115, ZKSCAN5,
LIF, ATG12, OSBPL1A, SHISA3, GSDMD, OBSL1, BOD1, GNG2, PDPK1, GPR137C, CDC27, ANKRD1, CSGALNACT1, PTTG1IP, MTARC1, SS18L1, KLHL20, CBX4, SMAD6, HPCAL1, UBL3, MUC5B, ERH, A1CF, TMEM38A,
HINFP, USP13, NBPF1, NRP1, LETMD1, ACBD7, LCN2, TNNT1, TBL1X, SHARPIN, SLC39A9, AURKAIP1, MRNIP, TATDN2, ATP6V1C1, ZNF251, SOX12, NAA30, ATP9A, ZBTB1, MSRB3, APOOL, TONSL, PRKDC, ZNF320,
NPHP4, RASL11A, ISG15, TRAIP, NLGN2, TERF1, CBX1, GOLGA8N, SEH1L, WNK4, CKB, UBE2S, DDHD1, UQCC6, SDHD, PIGH, SRGAP2, CLTC, CD302, EPB41L3, ARHGEF6, ZNF354A, PDPR, FAM168A, PRKCE,
USP28, OPRL1, GRPEL2, SIDT1, SLC36A4, TYRO3, RHEBL1, CABLES1, EFR3B, NDUFB4, PLIN4, TMED4, NRBF2, ANXA10, UVRAG, UTP18, RAD54L, XRCC2, SLC6A6, DLAT, RNF138, IL17RD, ACOT2, MEX3A, PDK2,
SLC22A5, FGFR1, OSGIN1, MKX, RCN3, SAC3D1, KBTBD11, PLPPR2, KMT2A, AQP11, CDH2, TMEM9, GSTM2, ZC4H2, PLCH1, EN2, THAP2, MAP3K3, TBX3, FAM91A1, DNAJC6, FBXO45, CLEC11A, AKAP12, SSTR5,
CHPT1, ATP5PO, SPTSSB, PPA1, RAD51C, PGM5, TFAM, PRCP, GZF1, RAD23A, SOS1, PHF13, PLOD1, SPAG1, SECTM1, PTGER2, DHX40, GRAMD1B, DMBX1, MATN2, ANKHD1, DCAF5, TMEM126B, NUSAP1, CREM,
LIMD1, NR2C2, CORO1C, ARMC1, MAN1A1, INPPL1, AK1, CHD6, KRT81, ZNF664, GAS2L3, MMGT1, GATA2, ANTXR1, AK9, CYB561, SLC29A4, IL18BP, AGO2, NAT8, MSMP, ZNF584, H4C15, CISD1, PDK4,
C8orf33, SIPA1L1, ST3GAL1, MTG2, DENND2A, PHF20, STYX, RAD21, PI4KB, ABCC4, ATOH8, JADE3, TTLL11, ZNF385B, ANK3, TUBB4A, CPNE8, EVI5L, IFIT2, TMEM120B, CGAS, TSPYL2, ZNF827, DISC1, HPRT1,
ZNF548, H1-2, AFAP1, RAB30, SCCPDH, PIP4K2A, LSG1, PTX3, TTC17, E2F6, ZNF623, LRTM3, RIMKLA, FZD2, USP30, NR2F1, CNTLN, DPP4, MED13, FAM171A2, CD99L2, SUCO, IGFBP3, TNFRSF11A, LONRF3,
TXNDC16, SCN1B, BRSK1, ICOSLG, ADGRL1, DHDDS, SCN8A, UBL4A, CDC25B, LIMCH1, GPHN, TLCD4, ZNF175, PPM1M, PRRC2C, TTYH2, PDE1C, DGKD, SNTA1, CAPN5, COX16, GPRC5B, BIN1, IMPA1, FN3K,
ZNF391, MEF2C, MRPS30, HELZ, RGS7, PTGFR, CTNND2, RPE65, PSEN2, NPEPL1, FAM220A, ATG16L1, PALM, CEP104, TOP1MT, RNF26, L3HYPDH, VPS16, RTKN2, LRRN2, FLOT1, BAZ1B, GAB2, SLTM, ERVK3-1,
MED6, RABGEF1, HSPD1, HP1BP3, TRIB1, ASXL1, FBXW11, NKX6-1, LAGE3, ZNF331, C2CD3, NUB1, RHOBTB1, TMX1, SUMO2, IGFBP5, MIB2, ZNF184, BLTP3B, KHDRBS3, F12, TNFAIP2, GCLM, SMIM11, TERT,
PLCL2, ZFHX4, SCAMP3, PTPRM, QTRT2, DNM1, TMEM184A, ARRDC2, ABCA3, SELENBP1, PARD6A, NFE2L3, ADAMTS15, SLC41A2, CBFA2T2, ARL8B, COG1, EPB41, ITGBL1, GREM1, TMEM106C, RAB15, CHCHD3, LACTB2, EEF1A2,
CHRAC1, UBE2QL1, RNF144A, SAMD8, SORCS2, ZDHHC11, TMEM45A, ARHGAP26, DBNDD1, HES4, ZKSCAN8, DIABLO, FOXL1, ERN1, ANXA7, RTBDN, EPB41L1, SEPTIN6, ASH1L, NFATC2, ADNP2, PIK3AP1, ABCC3, EGF, VTI1B,
IER2, HOXA9, PRKRIP1, RALGPS2, FBXO43, PRSS35, KRT80, P4HA3, SAPCD2, ARFGEF2, ST6GAL2, CPVL, SYT9, CFL2, LAMC3, SDF4, AGAP6, MLEC, SMAP2, PHKA1, ANO8, CYB561D2, TIMP2, ITGA1, ABCB7,
SLC35B1, CSTF2T, PTK6, ATF7IP, PPM1D, HDAC5, ARHGAP39, TACR1, SFMBT2, ABHD10, ZBTB48, GPR155, NCOA3, DDX27, ARHGAP27, PCDHGB2, JCAD, PANK2, ZNF621, ZNF724, CHRNA1, NRSN2, POGK, ARL4A, REEP6,
LCLAT1, HIPK2, UHMK1, CHKA, TOMM70, FITM2, KLHL15, KCNB1, HHLA2, SNX21, TRIM69, FNBP1, SIX2, NUP210, DIO3, METTL13, PLEKHA6, MBOAT7, ZC3H12C, SAR1A, TNPO3, RBBP5, MUC13, PSMD12, GVQW3,
SUPT4H1, ETV4, SOD3, SPIN3, IL17RC, CYP2U1, LRRC37A3, SRGN, UBE2M, TMEM260, CHN1, CILK1, AZIN1, NAP1L2, GET3, CDAN1, TUBGCP4, CCND1, TXNRD1, TMPRSS15, PEX6, RNF139, STIP1, GLIPR2, ANGEL1,
OR2W3, ZKSCAN2, PIR, GPATCH2L, SGCE, EIF3H, STK38, PCDHA5, TBX2, MRPL58, PCBD1, ATF5, RTN3, E2F5, RPS6KA5, KLHL4, TMEM101, ADO, ZFP41, GARNL3, EPHX1, TCF15, GDF15, GPRC5C, FTL,
ACOXL, IL18, GSTM3, GPC6, MTARC2, LXN, ZNF44, KPNA1, PLIN2, XK, C13orf42, NEK2, CGRRF1, REPIN1, SQSTM1, CSNK1A1, SPINDOC, NFKBIL1, WDR83, PRKAR1A, PREX1, ULK1, CTSA, WWC3, EPDR1,
RMND5B, FAM20C, CCL28, ZNF250, LRRC20, LYG2, WDR62, POLR3A, GPR173, CMBL, GRB2, ADAMTS20, OR8G5, ZNF627, ZMIZ1, PHACTR3, CDC42EP4, MED13L, LRP12, CT45A10, PACC1, FAM13A, PRKCA, SLC29A3, PAQR5,
CAMK1D, BRAF, DENND5B, RIOX1, AKR1C3, SLC49A4, TBC1D8, OXTR, C1R, SLC1A1, MANEAL, PATZ1, TFF2, CDH11, RHOBTB3, TMEM70, FAM171A1, ZBTB40, FLNC, PLCXD3, PNMA1, PDZD2, DENND3, RRP1B, MALSU1,
RAB3B, PIGM, HERC4, MAP1B, SNORC, PDXP, SMIM14, PCDHB12, SARDH, LAPTM4B, PRADC1, CEP85, FUNDC2, NGLY1, MAP4K2, ECD, ZCCHC24, PDE4A, PSMD10, PIP4P2, ASAP3, TMEM255B, ZBTB18, FGFRL1, B3GALT6,
SLC25A42, KRT85, EN1, ZNF248, ATPAF1, RWDD2B, GPR37, CENPA, GDPD5, MAGT1, FKBP1A, B4GALT5, SYTL2, VSIG2, SAMTOR, RAD18, ARHGEF25, IQCJ, CERS2, SPIRE1, SPAG9, ACE, TROAP, PTGR1, LHX2,
TBL2, APPBP2, EEPD1, DENND11, CDCA5, NSF, RPH3AL, HLTF, ENDOV, TIMMDC1, ZNF532, FAM216A, TMEM92, PPM1H, SRP14, CCNY, PDE10A, BHLHE41, FAM50A, NBEA, KIF3B, ABLIM3, DPY19L1, CEP41, CERS4,
PLCB4, SEC14L1, HOXA10, CDC25C, UNK, NCOR2, BRME1, PARP1, CNIH1, ZNF266, SPRED1, PARP16, COX11, MMP1, TMEM185B, GSTT1, PCNT, GCNT2, PEX19, ZNF778, MBNL1, COL5A2, POFUT2, FRMD3, KAT6B,
KDELR2, ZNF22, ADAMTS3, ASRGL1, FTH1, VPS26C, SLC43A1, NEMP1, MMD, ZNF722, MBTPS2, GALNT10, KLHL5, PPFIA3, SERPINB7, ICAM1, LRRC8E, ZWINT, SLC35B4, MED21, WNT9A, RUMY2, COA4, TAF4, ZNF503,
NFIX, KLHL24, ORAI2, COA1, CNST, CA5B, EPHA5, PKIA, DIO2, EPHX2, MKRN2, BUB1B, FANCB, DOCK10, CABYR, CDKN3, ICMT, EPS8, TNFSF12, LMLN, UBE2C, TUBGCP5, H2AZ2, ZNF791, CTSF,
GREB1L, DNAAF3, TGFB3, FBXO34, TRIM37, GLRB, EME1, AXL, NKIRAS1, TSLIG3C, TLK2, CCDC9B, SMKR1, MYH14, SEPTIN5, GGA3, ARMCX6, ZNF687, ANXA2R, AURKA, GRSF1, OTUD7B, BCL9, SMARCA1, NBPF14,
PARG, CCDC47, HOXA11, CCDC136, H2BC21, ANKRD33B, GULP1, POLR2B, MDM4, GCLC, KLF10, KIAA1549, C2CD2L, LMNB2, HECTD4, LOXL1, TRMU, SLC30A6, AP3M1, ZFYVE26, TSPAN3, RALGAPB, NCF2, ENY2, B4GALNT2,
KRT83, SERTAD2, NRDC, NCOA2, TRIM24, SENP5, NDST2, CDCA2, WWTR1, YIPF6, RPS6KL1, MYPN, GLIS3, MPG, GPRASP2, H2BC12, EFCAB3, PLOD2, MYBL1, PRSS3, CCRL2, WNT10B, ZNF107, ARRB1, SERPIND1,
MKKS, SLC25A32, BKGD, KRABD4, SPATA13, HMOX1, PIK3C2B, NAV2, ADAMTS16, FAM107B, GBE1, CMC1, ALG13, FUT8, COMMD5, NQO1, ACOX2, ALDH3A1, ITPKA, AIF1L, DNAJC9, SALL2, SLC7A11, SLC35E2B, PHF21A,
GPR137, MTHFD1, SIX4, SEC24C, SIM2, DPF3, LIFR, SORT1, STRADB, TIGD6, SMCO4, IFRD1, ACACB, PCDHA12, JKAMP, GLP2R, HS3ST5, SYNGR2, ERCC2, LIMS2, PCDH18, RER1, SPOCK1, PIAS2, RAMP1,
ADPRHL1, PABPC1, P4HA1, ZDHHC23, PARPBP, CHCHD1, NOL4L, PCDH10, JADE1, INHA, CLDN4, BANK1, NBPF15, POLR3C, C3orf18, MAST3, ETV1, MTNAP1, TRIM9, KIF4A, IMPA2, CCDC110, TNRC6C, RGL3, MMP24,
LTBP1, ITGB2, STS, RELN, SLC35F2, GMNN, CPTP, TRNP1, SAXO5, ANKRD17, SPATS2L, SPATC1L, SYNE1, NMNAT2, TTC13, KATNAL2, FTSJ3, TMTC1, NADK, DIRAS1, UBE2O, ZNF652, EIF4EBP2, PGM1, C2CD2,
ZSWIM8, UGDH, STEEP1, SCML2, ABI2, ADAM11, SLIT2, FZD8, FMNL1, ADGRE5, DDR2, PBX4, CCN3, SSU72, CRABP2, AFG3L2, SPOP, ARID5B, EPHB3, SH3RF3, PRR11, PRDX5, ERGIC2, NECTIN3, IKBKG,
TSPYL5, VMA21, TPD52, UBR7, PDK3, JAKMIP1, KIAA0586, SLC4A2, SLC2A10, ZNF496, CLDN15, NGEF, MEF2A, GALM, MPZ, PAICS, MARCKSL1, MBLAC2, APBB1, ZNF862, PRPS1L1, C5, CBR3, WASHC2A, RNFT2,
ADGRB2, EEIG2, CYBC1, EMID1, ZSWIM5, PEG3, KIF18B, TSPAN33, ACTR8, CD7, FRMD6, ABI3BP, TTC28, AKT3, CLCN4, ZFTRAF1, NECAB3, GPR176, RAB5IF, LDLR, GAA, ASCL5, CCDC106, RIPK2, NAP1L3,
HID1, GABRP, TIMM44, DLX1, RBBP7, PFKFB4, MESP1, MRAS, PXMP2, TCTA, PAX6, PLEKHF2, KANTR, CSRNP3, ALDH5A1, RNASE3, RAP1GAP, NPY2R, L3MBTL4, MOSPD1, ID3, CLINT1, TSPAN15, MAX, TRHDE,
S100A4, SUDS3, TRAPPC4, PPIF, CLCF1, AVPR1B, EIF2AK1, KCTD2, CD320, KDELR3, ASPH, ARHGAP31, TMX2, CABLES2, COQ8A, ALAS1, SNPH, DNAH14, ATXN1, GABRB3, CAMK1, BAMBI, HNF4G, SLC25A29, NSMCE2,
KIF20B, PTPRS, CTHRC1, SCNN1D, SYNM, GALNT2, PSMA3, DOCK11, SGSH, CYBB, TPX2, ABHD8, DDIAS, PTPRJ, GAMT, AKR1B10, GSE1, KIF5C, SHB, PSMC5, PCNX4, IL11, KDM4B, ZNF12, CPEB4,
CDH19, MERTK, DNAJC4, GPR17, PLCE1, TMPRSS4, BLTP3A, ECSIT, TFF1, APLN, NES, PARD3, IPMK, PSEN1, SLC25A39, IQSEC2, ALPP, PPP2R5E, PLPP3, SRXN1, THEM6, BIRC5, FAM241B, NEFL, CPE,
ZNF26, WSCD1, CALU, DDAH1, CLIC4, PKIB, FOXN3, P4HTM, SCGB3A2, TBC1D5, SLC12A6, KDM3A, CALB1, ABCD1, POGZ, GRB10, KSR2, COL13A1, RAB3IL1, NPEPPS, WHRN, MAPKAPK2, SHISAL1, TNIK, SLC26A11,
ADAM12, CCL26, NOVA1, OAF, HOXC8, SIRT1, GATC, RPN2, ENPP1, LPIN2, KHDC1, RNF182, NPY1R, USP32, ZNF823, MLPH, RNASEH2C, OPN3, CHRFAM7A, PDHA1, CYP1B1, LDOC1, ABHD4, TENT5A, STIL,
DGAT1, CTNNA3, POGLUT3, ONECUT2, CASKIN2, MPP3, PCDHA13, RBPMS2, ADGRV1, GPM6A, ENPP4, GPR135, TMEM254, BNC2, VSIG10, NIPA1, ALDH3B1, ENO2, CPT1C, RECQL4, MTDH, TFRC, TMEM38B, ZBED3, LHX6,
OR2T8, EMC7, EMILIN2, CBX8, SLCO4A1, TAF2, RAD54B, NDC1, REPS1, AIFM2, OCRL, MAP3K11, JPH2, MID2, GNAZ, PCMTD2, RBP4, ATG4D, CACNA1H, CRAT, CENPX, C1orf174, FZD4, VPS8, TRMT61A,
PAX9, SHISA4, SLC45A3, RADIL, ITM2C, RINT1, PCDHAC1, FCMR, TSPAN2, GIGYF1, CUX1, ATG14, ELOVL2, SERINC3, SNAP47, TTC7B, PRELID3A, ANKRD40, TRIM4, EXD2, WNT5A, DCAF4, TRIO, KAZALD1, SLITRK4,
FAM149B1, PRKAA2, RDH10, NAA25, KAT2B, PARP4, CENATAC, HOXA13, ZNF281, H2BC5, MIMS2, ERICH5, BTN2A1, ZNF316, DENND5A, ACP6, VASH2, SYNJ2BP, BAHCC1, SLC27A2, TMEM209, KCTD6, AP1S2, ARIH2, MB21D2,
GNPNAT1, PPP1CC, TMED8, KANK2, VEZF1, DSEL, GALNT15, IPO5, EIF2S1, FSD1, GPC4, RNF24, APLP1, ARMC7, ZNF7, SMOX, TRAM1, CENPI, NOSIP, SH3KBP1, ZNF358, DNAJB6, SH3BP5L, INPP4A, NPTX1,
BNIP3, STAT1, CENPL, VDAC2, KANSL1, CDK5, RBM24, SIPA1, PODXL, ARID4A, ZNF322, COL6A1, PFKFB2, CCDC93, RORA, OGT, CNNM2, E2F1, STARD9, GNA14, LRRC38, CBX7, CAMK2G, MRPS16, PPME1,
ZNF365, SFMBT1, SHC4, ARHGEF12, LSM12, CRIM1, KLF17, ZNF469, PCNX1, ZPR1, LMO7, WIPF3, RNF121, PALM3, DDAH2, MSANTD2, SOX21, ATP6V0E2, MYL9, GALK1, KLHDC8B, SOD1, LPCAT1, CHMP4C, MEGF6,
GRPR, PI3, DDIT3, CDR2L, CUL1, MED10, LIN9, EEIG1, ULBP3, CKS1B, B3GALNT1, PEX11A, B4GALNT1, PDE8A, LAMA4, TACC1, PPP3CB, SLITRK5, TMEM200C, EPHB6, WDR83OS, FUT4, PTOV1, CRTAP, PHOSPHO1,
CREB3L1, TBXAS1, IFNAR1, CUL2, DBF4B, INHBB, DEGS1, USP54, ZC3H6, AGAP1, ZNF844, GLCCI1, TWIST1, C11orf68, TRIM71, MCOLN1, SATB2, CDKN2D, FOXH1, MOXD1, RPS6KA6, AKR1C1, DSTYK, FAM13B, EBAG9,
MXD3, AHCYL2, NBPF11, DUSP3, LRRC75A, ABHD6, TOX4, PPFIA1, RHOF, ID2, ZFTA, FOSL1, SEZ6L2, HJURP, EMSY, PCOLCE2, DAGLA, ZNF346, KIF7, LMF1, DGAT2, KNSTRN, NREP, ATP1B1, FSTL1,
ITGA7, BUB1, COL6A3, EPOR, RASA4, COL5A1, DTNA, IQSEC1, EGLN1, ATP8B3, CLDN14, GDI1, TSPAN8, ACOX1, C8orf76, TYSND1, SRP68, SLC25A23, LSM11, SPAG4, TNFRSF18, TMEM63A, TEAD2, CNNM1, CDKN2C,
ST3GAL4, H2BC11, PPARG, NPTXR, CDON, SLCO1B3, EIF2AK4, VCL, OIP5, COL6A2, ANKRD13C, NCAPD3, TFPI, NCEH1, NBPF10, MAF1, NDUFB9, TRPM2, CLASP1, ZEB1, DESI2, TMEM167B, TMEM65, ERRFI1, NEIL3,
MAFG, ID1, RUMY1, CASP2, VEPH1, CPNE1, FMN2, MDFIC, PALS1, MYO7B, PPP1R16A, LINGO2, TMEM64, KPNB1, PHF1, KCNJ8, DPY19L2, ZNF385D, NEXN, ACTR10, NBPF26, MAPK9, NTAQ1, PCDHGB5, C8orf82,
OR2A42, MUC5AC, TRIM58, ZNF445, FOXA1, ITPR1, HDAC4, KLHDC2, ATP8B2, KRI1, SYT16, GPD1L, SMPD1, ZC2HC1C, PIGC, MACROH2A2, CASTOR2, ZRANB1, TMCC2, IFI44L, UTP20, STC2, ZNF672, FCHO1, WBP2,
KCNC3, CNRIP1, CNOT10, MRPS6, CD55, SLC16A14, PPP1R3F, UBE2Q1, RYBP, NR1D2, EDIL3, TMEM131, IGFBP4, ZNF41, UGT8, UBE2E3, TMT1B, RRM2, GLI2, NCAPG2, EPHA4, HOXB13, MAN2A2, MPP2, SH2B2,
RNF115, ZNF804A, AMY2B, DLG5, RHEB, PXK, TMIE, SLC38A6, ARPP21, PEG10, SCARA5, AP5B1, ZFYVE1

Down-regulated or lower (966):
SLCO2A1, PYM1, FKBP5, COL22A1, PPP2R2A, ARL4D, ARSA, PMEPA1, TNFRSF19, SLC1A5, ARTN, ARPC2, ALDH16A1, PRR5L, SNX9, WDR54, CORO2A, AP1M2, ENTPD4, SEC24D, DMKN, GRHL2, PCDH7, PPP1R18, PLEKHG2,
SH3PXD2A, AQP3, CA10, PLEK2, EGFR, CLN6, SEMA3F, C3, MARVELD2, SH3TC1, CRCT1, BAG3, TPM1, ZC3H4, BSG, SPINT2, ADH5, DHRS1, FGFR2, ATP6V1B2, RBM12, MOB3B, SLC15A4, EYA2, AKR1A1,
ATOSB, MYORG, IGF2, IGSF3, UGT1A6, RABL6, PDLIM1, PGAP4, KLK10, NPM3, ETV6, NTM, DHRS4, LIPG, HOMER3, ADAM8, CARD16, SPARC, FAM120B, TBC1D22A, RNASET2, NOLC1, FAT2, DUSP5, ITGB5,
DUSP10, UGCG, KRT23, NECTIN1, TENM2, DSCAM, HSPG2, IGFBP2, HNRNPF, EGR1, ARHGEF5, ARHGAP25, SMG6, RPL9, NPDC1, EVC2, MAP7D1, BTN3A2, MN1, RPL7A, PPP3CC, YWHAH, KLK9, SDC4, STAT5B,
PKN1, AMOTL1, TRIM22, AUTS2, TNS4, PDPN, MEST, RSU1, RNF103-CHMP3, SORL1, STK24, BEND3, CHTOP, CLSTN1, LPCAT2, MANSC1, RPL3, PTAFR, UGT2B7, F3, RPS20, NUTF2, SLC22A15, NRAS, ERAP1,
PHLDA3, SREBF2, CRYBG1, FRMD4B, MFHAS1, CLMN, INSIG1, ALDH2, TMEM265, PPP1R14C, ARPP19, CLN8, NPTN, SCGB1D1, TFPI2, REXO2, BCS1L, CBY1, BDH1, NIP7, HSPA5, ITGA6, CXCL1, ANGPTL4, KRT6B,
FUT1, B4GALT1, ITGB4, CAMK2N1, CTSB, PARP6, SPATA18, RNPS1, DTX4, TM2D2, STING1, CTAG2, PTPMT1, CA12, SLC20A2, CSNK1E, RCC2, RPL4, DRC11, MEIS1, SH3TC2, ZDHHC8, ACLY, NLN, PALLD,
IL1B, KRT15, ZNF572, TCF25, IGF1R, GLUL, PCYT2, GJB2, PHYHIPL, THBD, GALNT14, KCNH8, CFAP251, COL4A2, MIDN, LPIN1, PKP3, LMBR1, IDH1, USP48, TAPBPL, SNAI2, SELENOW, KLF7, HOXB4,
HFE, SNN, CLMB, DSPP, TP63, GPX2, KLK5, ABI1, CRELD2, NDUFB10, SMIM43, PROC, PDGFA, TUBB6, N4BP1, GPR87, SDC1, RAP2B, BNC1, ENTPD3, MYO10, LYPD3, BMP2, PSD4, MT1X,
CORO1A, PAF1, ADGRF4, CTNNB1, NSMAF, SAA2, CELSR1, PSTPIP2, YIF1B, LARP4B, C10orf95, MAPK1, SNRNP70, ANKRD13B, TDRD12, SH3RF2, CHD7, HOXD8, LAPTM5, CCDC8, GJB3, PDCD1LG2, ARHGEF16, LOC102724428, GAS6,
TDRP, RAC2, CCNI, RPL10A, GJB6, RAB31, EPHA1, PRICKLE2, PRKCQ, HIP1R, MCC, MAST4, WDR37, TPM2, RBM47, ASB13, SPRR2E, HEPHL1, TP53, TIMM13, ALDH7A1, EHMT1, CHRNB1, TSPYL1, NYNRIN,
PFN1, SHROOM2, EFNB1, PAX8, WNT7A, DAZAP1, ZNF207, MRPL54, AFDN, ABHD17C, OAT, TNFRSF21, MRPL15, HEG1, PAQR7, CEMIP, USF2, NKX1-2, MDFI, TAX1BP3, UBAP1, TRAF4, SARS2, CELSR2, IL1R2,
KDM5D, FERMT1, ABAT, KCNS3, ZNF655, TLNRD1, PADI2, CDA, LOC102724560, DHCR7, STK11IP, IL36R, SYK, PLSCR3, ERC1, FST, TTC39B, TIMP3, CALML3, LRIG3, FDFT1, MTG1, VDR, ERCC1, CDH15,
ARL6IP4, TMCC3, PABPC4, RNASEH2A, THSD4, TMBIM1, NUBP2, ARID3A, DENND2D, HAS3, IRX4, TACSTD2, SIL1, ZNF516, KDSR, BABAM2, FA2H, ATP5F1C, APTX, HNRNPUL1, COL12A1, FRMD4A, SPHK1, MGMT, CD44,
LYPLA1, SIRPA, NOP53, DDX39B, CERCAM, DDR1, CD81, KCNJ15, CD74, PTEN, SPESP1, LDLR, HLA-C, RINL, SACK1A, PTGS2, IGFBP7, SOAT2, STOM, MFAP2, UBE2L3, FKBP1B, FOXL2, RABL2B, RBM3,
PPL, DAB2IP, RAB7B, NDN, SOX9, TINAGL1, ZFP36L2, EREG, ENG, CDPF1, TOR1AIP1, CLTB, SERPINA1, SLC16A2, SACK1F, GRK3, TGM1, ERC2, MOB3A, CCBE1, PTPN3, NLRP1, MCPH1, RAB7A, APOL1,
SCNN1A, PFN2, IL1RAP, FGFBP1, KCNQ5, MMACHC, PYCARD, RGS12, HACD4, FDPS, TSPAN1, CMTM3, BDKRB2, GARIN5A, HNRNPK, GPX7, ZNF880, PTHLH, FASN, NRCAM, ITM2B, IRX3, FCSK, TRIM29, ADAMTSL4,
RGS20, TNFAIP1, HMOX2, ADAMTS1, EWSR1, S1PR1, PLPP2, DLL1, FOS, ANXA4, PRSS8, DGLUCY, IRF6, NFKB1, KANK1, NDEL1, CXCL2, SINHCAF, SH3D19, PRPF38B, SLC7A5, SLC14A1, FZR1, GNA15, KAZN,
TMEM154, TMEM68, SEMA4B, VWA5A, TGIF2, EMP1, KCNK6, FAM110C, DHTKD1, KIAA0040, GRID1, MTERF4, RRAGA, ARL4C, MVK, SIGMAR1, FAM222B, GSDME, ARRDC1, BCAM, MYO1E, SPTLC1, HOXD11, PDCD6, CTNNBIP1,
RFTN1, OCIAD2, SERPINB8, HOXA1, MT2A, LGALS3BP, RPS3A, STX6, RPL34, HOXD9, EML2, SLC35D1, PCCB, MINK1, AOPEP, EEF1A1, STAT6, NIBAN1, HES2, SLCO3A1, CD274, TGFBI, PTK2B, NIPAL4, REX1BD,
NXN, DAZAP2, ARL3, KRABD1, KLF13, GALC, MIER2, ZFP36, TMEM129, PPM1J, BARX2, ETHE1, TBC1D2, LIMK2, GATA3, IL4R, LTBP3, DUSP14, FAF1, DBNDD2, SURF6, TGFBR2, RPL18, TNFAIP3, CCN6,
SQLE, ATP1B3, BICD2, COL17A1, CDC42BPG, AREG, SOX7, CEACAM1, MEGF8, SMOC1, USP32, DSC3, METAP1, TSR3, CACNB1, DUOXA1, ENTPD7, ARPC5L, NHSL1, ARHGDIA, SQOR, BTG2, SFT2D1, GPX1, NIPAL1,
LIMA1, URM1, CSRP1, GDI2, BAIAP2L1, MYO18A, CTIF, WFDC2, BHLHE40, ARHGEF3, CLDN7, CENPV, IL17RE, ATP6V0A1, SERINC5, BRINP1, YLPM1, RAB5C, TRIM7, GGACT, RPS8, RAB11FIP1, MPZL2, KLK8, MARVELD1,
NT5E, RPL19, SPINT1, S100A11, CTNNA1, GANC, ZC3H7A, RAB25, COL16A1, COL4A6, CTSC, EIF3L, NSMCE1, SLC71A2, THBS1, AMIGO2, ZFP36L1, SVIL, RPS3, YBX3, CAV2, LARGE2, ETS1, STON2, XG,
RHOBTB2, PLCH2, MTMR9, HOXD10, SOX15, CEP89, LAMA1, WBP11, SLC2A9, C1RL, CYP27B1, SLC6A11, PJA1, TRIP6, ATP2B4, HMGCR, SCD, FJX1, VAMP8, MMP28, C1QTNF6, FNDC4, TANC1, CEMIP2, MRGPRX3,
MARVELD3, ANKRD65, ERICH1, CIC, TMEM51, LRIG1, ABRACL, CXCL17, RXRA, KRT7, ANKRD11, C6orf132, DUOX1, PPP1R7, PLXNA2, COL4A1, SPPL2A, SNAPC4, FXYD5, PCBP1, FAM120A, MMP1, HSPA8, LRRC8A, FMOD,
DAPP1, RAB2A, HMGA2, SH2D5, YWHAG, DERA, IER5, ATP10D, HNRNPC, PLEKHA4, SERPINE1, PROM2, SLC75A1, CKMT1B, LAMA4, FOXE1, CYP2S1, MAOA, EPS8L1, WRAP53, PTPN18, PKP2, MCL1, IRF2BP2, BMAL1,
SLC5A1, CLDN1, S100A14, ARHGEF28, HTRA1, MCMBP, ARPC5, FOXO3, MTHFD1L, PERP, DUSP6, PRDM1, ATP6V1H, AP2S1, PRSS23, FXYD3, OPTN, CES2, SERPINE2, ERG28, CHST15, CCND2, ZBED1, TRIOBP, SERPINB13,
INKA1, TUSC3, SERINC2, MPG, OLFML2A, ADIPOR2, CDH4, BLMH, STAP2, MRFAP1, PXYLP1, LITAF, TBC1D10A, CD82, LGALS9C, DSE, PICK1, CASP10, KDF1, GSTP1, MYO5B, CAMTA2, DLK2, TBCB, PMM2,
PTGFRN, MFSD2A, ANXA8L1, TPT1, HRAS, DGKA, SPAG7, SERPINH1, KLF6, FKBP10, RNASE7, IVL, RPL13A, MXRA5, HOXA7, CAP1, LIN9, CTTN, EIF3K, PLAT, MAP3K5, CYB5B, ATPAF2, NPRL3, MICALL1,
RNF144B, PDLIM5, SHC1, RAB38, ASB2, AFAP1L1, PADI3, ATP12A, MMP14, M6PR, KIAA0930, COQ4, PITPNB, NRG1, IGSF9, UPP1, ZNF219, PARD6G, CD40, KIF13A, VSIR, GNAL, IRS2, BICDL1, IFITM3,
CDHR1, KAT2A, MRPL30, CTDSPL, COA3, LYN, MYC, COPG2, EGFL7, RPS2, S100A9, CDCA7, TMEM141, TMEM40, AKIP1, WDR18, SPATA31H1, TM7SF3, ANXA2, CSNK1G2, PRAF2, VPS35L, ZMYND8, PER1, LAMB3,
SMUG1, LAD1, IRX5, ACACA, PALM2AKAP2, LAMC2, TCF7L1, CDC50B, SCO2, RPL27A, CCDC120, WDR81, DISP3, R3HDM4, NCS1, GPX3, KIAA1217, AFAP1L2, CAPNS2, CYP24A1, ST14, MAPK13, VASP, ELOF1, CX3CL1,
EFEMP1, LGALS1, RAP1GDS1, DHX58, CD59, SLC44A2, LDB2, MYO1D, TRAPPC1, WDFY2, LAMC1, ADGRG1, FAM181B, ADAM28, FAT1, SLC38A1, HOMEZ, MID1IP1, CEBPD, FAM180A, SESN2, COMT, SRPX2, KLF5, ARHGAP10,
PLLP, PAPSS1, SACK1G, PCSK9, SFXN2, TCEAL7, PCDH1, CNN2, KRT19, CD200, DUSP7, G0S2, CDH13, CD24, TFCP2L1, ORAI3, ARHGAP23, NLRP2, SH3BP1, EDEM1, KLK6, BMP1, ORMDL2, TRPC6, METAP2,
SNUPN, COL7A1, CAVIN3, DENND2B, ARMCX1, NPC2, C1orf21, HPS6, ERMP1, JAG2, ZNF385A, VWA1, TIMM23, SLC31A2, STAT5A, CCNG2, SHKBP1, LFNG, FMNL3, KRT76, PROSER2, BECN1, MTSS1, EFNB2, GSN,
C1QBP, ARHGDIB, MAP7, CD2BP2, KRT16, AKR1B1, RIN3, ZBTB45, SGK1, SDK2, TSPAN14, ESRP1, LZTS1, CTBP2, TMEM102, CXCL16, RPS4X, SLC16A5, RETREG3, TPM4, GSTO1, RPS4Y1, RTL10, ERG, FOLR3,
ELMO3, MLF2, S100A10, BTG3, PINX1, ALDH1B1, UBE2I, SPNS1, FLOT2, CARD10, CTSH, PLA2G4F, JUP, TRAF3IP2, MVD, ARMCX2, RNF43, FZD5, LIPE, CKMT1A, SERPINB5, RPL12, CYRIA, COQ7, CHCHD5,
TRABD, IFNGR2, MFGE8, EIF5AL1, NSDHL, SMIM10, ARHGAP1, HNRNPA0, CD9, DDIT4, RPS9, TLE5, NCOA4, SREBF1, TSPO, RASAL2

Gene list: GSE48812 4 V 10 SULFORAPHANE HUMAN
Study: GSE48812
